NR3C2
Homo sapiens, Harmonizome dataset CM4AI KOLF21J CRISPRi Gene Perturbation Atlas

nuclear receptor subfamily 3, group C, member 2. This gene encodes the mineralocorticoid receptor, which mediates aldosterone actions on salt and water balance within restricted target cells. The protein functions as a ligand-dependent transcription factor that binds to mineralocorticoid response elements in order to transactivate target genes. Mutations in this gene cause autosomal dominant pseudohypoaldosteronism type I, a disorder characterized by urinary salt wasting. Defects in this gene are also associated with early onset hypertension with severe exacerbation in pregnancy. Alternative splicing results in multiple transcript variants. [provided by RefSeq, Oct 2009] (NCBI Entrez Gene Database, 4306)

Set type: gene perturbation
Association: gene-gene perturbation associations by differential expression of gene A following perturbation of gene B
Measurement: gene expression by RNA-seq

Increased expression (223):
LRRC74A, PCDHGA12, TTR, WT1, IRX1, CDKN2A, PECAM1, TRIM55, TMEM88, NPFFR1, XCL1, OR52A5, PAX2, ADAM21, TNR, SH2D6, ASB9, ALX4, ENDOU, CSNK2A2IP, RASA4, SLC6A20, LRRIQ4, GJC2, TERB1,
AFM, GSTM5, OR2AG1, GJB1, SPINK13, TNFRSF13B, DNAJC5B, OR52H1, SIGLECL1, DAO, OR51A7, PCDHB7, MILR1, TNFSF15, C1GALT1C1L, OR5V1, S100A5, ZNF556, PTGER4, CXCL2, OCM2, PSCA, BIRC3, OR2W3, SP7,
LRRC63, CLEC5A, LYNX1, SOWAHB, GABRA4, DLL4, ASB17, BIRC7, SLC28A2, MYO7B, LOC124906892, OTOR, SMLR1, SLC2A5, IFIT1B, FOXD1, GCSAM, GATA1, GATA3, DLK2, SOHLH1, GBP4, LOC124900192, SPATA31H1, GREP1,
GLYATL1B, ACP4, TEX55, H2BC3, VXN, FYB1, UTS2, RASAL3, C1QL2, OR2A1, OR2A25, KLHL35, GMCL2, WEE2, MS4A6E, GJA9, INHBB, LILRA6, PCDHA7, WDR31, APOBEC4, MIP, AWAT2, IL31RA, CCR6,
VSX2, CLEC3A, TEX101, PTGDR2, CSRP3, EHF, POTEI, KLK11, MMP3, TDRD10, GALNTL5, APOL6, ITGB3, SLC51B, SLC34A1, ADRA1B, SDSL, TF, RGCC, PPP1R14D, AQP9, GP2, ANKRD61, CDH19, RAD21L1,
BTNL3, CNTF, MORC1, ERMN, CMTM5, CRHR1, ISL2, SMIM17, GSTA2, EMCN, CALY, SPACA1, ERVV-1, GPR142, FGF6, ADAM18, MYF6, MPP4, SLC10A5, PNLDC1, DKK1, ANKRD30A, MAGEC3, OR14J1, SRD5A2,
FAM216B, SLC38A11, ALDH8A1, PRDM14, CPLX4, ZNF648, CLEC1A, CPLX3, SLC18A1, C22orf31, SEC22C, CBX4, ZNF431, QARS1, SLC17A8, GREM2, COL12A1, TMEM253, DUSP8, NBPF12, EIF2B5, TRMU, UNC13A, SNAPC3, CDNF,
NHS, PATL1, PLPPR5, ISYNA1, LYSMD2, CCDC83, PRRT4, SLCO6A1, GRIP1, C6orf58, PSEN1, HDAC10, ST6GALNAC5, ZBED6, NELL1, PISD, RBL2, SIGLEC10, EPX, CFAP57, CLEC2A, PARPBP, PPWD1, ZNF154, ZNF878,
DYRK1B, RRAGD, TSNAXIP1, TMEM31, SLC44A5, PEX14, ZKSCAN7, EML5, ZBTB26, RABEPK, SDHAF3, ORMDL1, MYT1, MAP3K15, NLRC4, SLC9B2, EFHD1, MARCHF8, KLC1, KCTD1, SCGN, SSR1, DYRK4

Decreased expression (81):
- CTSO (cathepsin O)
- SCT (secretin)
- SPMIP11 (sperm microtubule inner protein 11)
- ABCB5 (ATP binding cassette subfamily B member 5)
- ILDR2 (immunoglobulin like domain containing receptor 2)
- CLEC4A (C-type lectin domain family 4 member A)
- RSPH10B2 (radial spoke head 10 homolog B2)
- GCOM1 (GCOM1, MYZAP-POLR2M combined locus)
- NFAM1 (NFAT activating protein with ITAM motif 1)
- PTGER1 (prostaglandin E receptor 1)
- FABP12 (fatty acid binding protein 12)
- C8orf74 (chromosome 8 open reading frame 74)
- HCST (hematopoietic cell signal transducer)
- FOSB (FosB proto-oncogene, AP-1 transcription factor subunit)
- MC5R (melanocortin 5 receptor)
- NWD1 (NACHT and WD repeat domain containing 1)
- ASAH2 (N-acylsphingosine amidohydrolase 2)
- FAM181B (family with sequence similarity 181 member B)
- CD160 (CD160 molecule)
- TMPRSS4 (transmembrane serine protease 4)
- PNLIPRP2 (pancreatic lipase related protein 2 (gene/pseudogene))
- ABHD15 (abhydrolase domain containing 15)
- CCDC17 (coiled-coil domain containing 17)
- FAM151A (family with sequence similarity 151 member A)
- SH2D1B (SH2 domain containing 1B)
- P2RX2 (purinergic receptor P2X 2)
- LRTM3 (leucine rich repeat transmembrane protein 3)
- ACTN1 (actinin alpha 1)
- NOXO1 (NADPH oxidase organizer 1)
- ATP5MF (ATP synthase membrane subunit f)
- LAMTOR4 (late endosomal/lysosomal adaptor, MAPK and MTOR activator 4)
- MRO (maestro)
- RPRD1A (regulation of nuclear pre-mRNA domain containing 1A)
- MYO1B (myosin IB)
- CLNS1A (chloride nucleotide-sensitive channel 1A)
- NID1 (nidogen 1)
- SLC7A5 (solute carrier family 7 member 5)
- UBB (ubiquitin B)
- FGD3 (FYVE, RhoGEF and PH domain containing 3)
- DNAJC18 (DnaJ heat shock protein family (Hsp40) member C18)
- SLC10A1 (solute carrier family 10 member 1)
- PDZRN4 (PDZ domain containing ring finger 4)
- SCN3B (sodium voltage-gated channel beta subunit 3)
- MYLK4 (myosin light chain kinase family member 4)
- APOB (apolipoprotein B)
- CDH15 (cadherin 15)
- SPDYE16 (speedy/RINGO cell cycle regulator family member E16)
- WARS2 (tryptophanyl tRNA synthetase 2, mitochondrial)
- LAMTOR3 (late endosomal/lysosomal adaptor, MAPK and MTOR activator 3)
- RABIF (RAB interacting factor)
- GARNL3 (GTPase activating Rap/RanGAP domain like 3)
- SCN7A (sodium voltage-gated channel alpha subunit 7)
- SLC5A6 (solute carrier family 5 member 6)
- GRM5 (glutamate metabotropic receptor 5)
- RMDN3 (regulator of microtubule dynamics 3)
- KCNH1 (potassium voltage-gated channel subfamily H member 1)
- MKI67 (marker of proliferation Ki-67)
- ZNF551 (zinc finger protein 551)
- PFAS (phosphoribosylformylglycinamidine synthase)
- PDGFD (platelet derived growth factor D)
- BLOC1S1 (biogenesis of lysosomal organelles complex 1 subunit 1)
- CRLF1 (cytokine receptor like factor 1)
- SYNPR (synaptoporin)
- WEE1 (WEE1 G2 checkpoint kinase)
- SLC13A4 (solute carrier family 13 member 4)
- CDC34 (cell division cycle 34, ubiquitin conjugating enzyme)
- NIPSNAP3A (nipsnap homolog 3A)
- TMEM179B (transmembrane protein 179B)
- CLK3 (CDC like kinase 3)
- CGRRF1 (cell growth regulator with ring finger domain 1)
- CLTB (clathrin light chain B)
- MGAT4C (MGAT4 family member C)
- OGT (O-linked N-acetylglucosamine (GlcNAc) transferase)
- VAMP5 (vesicle associated membrane protein 5)
- KLK10 (kallikrein related peptidase 10)
- RIT1 (Ras like without CAAX 1)
- CCDC12 (coiled-coil domain containing 12)
- ITGA9 (integrin subunit alpha 9)
- KLC3 (kinesin light chain 3)
- MRPL14 (mitochondrial ribosomal protein L14)
- BCL2L12 (BCL2 like 12)
